Organism: Homo sapiens
Source: ChEA3 benchmark signatures
Content: genes that go up after a single transcription factor is knocked out, knocked down or overexpressed (GEO study)

Genes (284):
LATS2, JAK2, SYT13, SYT7, CMTR1, LRPAP1, DPP7, TMEM184B, HEXA, SULF2, ID3, STAT2, OAS3, CTNNBL1, IRGM, LFNG, STAT1, OAS2, MIR22, PHYHD1, ZNFX1, TNFAIP3, VDR, IRF9, MAF,
HP, GPRASP2, SDC3, CCL5, SNORA73A, PSMB9, MRPS28, KRT6A, VPS37B, MGP, ZFP36, SMAD7, FBLN2, LGR6, CEMIP2, SCARNA13, PLSCR2, PLEC, TNFSF10, NRIP3, EIF2AK2, USP16, KIFC3, ZC3H13, SPINK8,
KANK4, POR, MRPL36, GLRB, GBP2, ANGPTL7, HERC6, TGFB2, PSTPIP2, HELZ2, TOR1AIP1, NUAK1, SP100, MRPS26, SPO11, CSF1, MED28, LIMD1, TAP1, PTGS2, ADGRF4, MIMS2, ZSWIM8, CREB3, NAA20,
STXBP1, CDKN2C, PIM1, MRAS, TRIM26, MCC, CFTR, NDUFS6, CLCF1, FAM110C, PRNP, ITM2B, NPNT, PSMB10, XAF1, BST2, ACOX1, MCUR1, ETS2, TMEM37, TRIM21, MPDU1, CTSD, MNDA, RPS14,
LTBP3, SERPINB9, PLPP3, STARD13, RTP4, CADM4, B4GALT5, HMOX1, CXCL10, OBP2A, SAMD9L, KIF21A, SORBS1, ANGPTL2, SKIL, ATP5F1E, OGFR, DLG5, ARPC5L, PTPRF, ADAR, XDH, UBE2L6, CHST11, ANK1,
TAX1BP3, ITGA2, P4HA3, SEMA5A, TAFAZZIN, MX2, JUNB, RFLNB, CYP1B1, GTF2H1, KIRREL1, CLCN7, ENDOD1, DOHH, OGN, ID1, BCL6, CLEC2D, CMTM3, ABCA1, SBSN, DLX2, MAFK, EXOSC2, OASL,
HAVCR2, NGF, KLF10, FOSB, ERAP1, RDH10, TRIM44, EFNA5, FOLH1, MIR100, ELFN1, CYLD, IFI44, DTX3L, TNNT2, SLC9A7, GADD45G, MFSD11, MITD1, GCLM, DIPK1A, DENND1A, IRF7, GBP3, SERPINF1,
TOMM5, SLC15A3, EGLN2, UBN1, CCK, PLA2G4A, CPQ, FAM13B, MOV10, TRIM25, IFIT1, STRA6, SLC39A11, PARP14, GPCPD1, PDK4, DDX24, TOR3A, SLC6A8, EEIG1, SNX33, APCDD1, S100A7A, GGCT, CRISPLD2,
ISG15, NDUFS4, ATP6V1B2, DNM3OS, RNF213, MIR505, IFFO2, ITGB5, SNORA73B, ARRDC3, LGALS3BP, DDX60, MX1, MALAT1, AGRN, PARP11, MIR10A, MIR671, ECM1, GBP7, RIGI, GALC, TMEM150A, IFITM3, IFI35,
USP18, ABHD12, MRPL46, CTTN, EDEM2, NECTIN1, PHLDB2, NIPAL1, EFNB2, CISH, SCARB2, ADH1A, EIF3F, LGALS9, IGF2BP3, FRMD4A, TOM1, OMD, TRPV4, NFE2L1, FGB, TGFBRAP1, RSAD2, GJB4, TRAF4,
AJUBA, STEAP4, ELMOD2, CTDSP1, AIF1L, TAPBP, PMP2, MIR27A, SPHK1, SLC20A1, RELT, PRKCE, LRRC8D, RMDN2, CLDN1, KALRN, IGSF11, CRTAP, MTMR10, CRIM1, DAB2, TENT5C, MRTFA, GCNT3, SMAD6,
SERTAD1, TESK1, LY6E, NUBP2, TDRD7, MYC, ST3GAL4, ITGA5, ST3GAL5

Experiment: IRF9 OE HUMAN GSE50002 CREEDSID GENE 1655 UP
